Organism: Homo sapiens
Source: Harmonizome dataset CMAP Signatures of Differentially Expressed Genes for Small Molecules
Set type: small molecule perturbation
Association: gene-small molecule associations by differential expression of gene following small molecule perturbation
Measurement: gene expression by microarray

Increased expression (98):
- CCL19 (C-C motif chemokine ligand 19)
- VWA1 (von Willebrand factor A domain containing 1)
- SLC7A8 (solute carrier family 7 member 8)
- HLA-DPA1 (major histocompatibility complex, class II, DP alpha 1)
- IGHM (immunoglobulin heavy constant mu)
- H2AC14 (H2A clustered histone 14)
- NLGN1 (neuroligin 1)
- MBNL1 (muscleblind like splicing regulator 1)
- OCA2 (OCA2 melanosomal transmembrane protein)
- AASS (aminoadipate-semialdehyde synthase)
- BRF1 (BRF1 general transcription factor IIIB subunit)
- TESPA1 (thymocyte expressed, positive selection associated 1)
- FGF4 (fibroblast growth factor 4)
- SUGCT (succinyl-CoA:glutarate-CoA transferase)
- TRPC2 (transient receptor potential cation channel subfamily C member 2 (pseudogene))
- NRG1 (neuregulin 1)
- CYP39A1 (cytochrome P450 family 39 subfamily A member 1)
- KIF1C (kinesin family member 1C)
- PAX1 (paired box 1)
- PBOV1 (prostate and breast cancer overexpressed 1)
- INSR (insulin receptor)
- RBFOX1 (RNA binding fox-1 homolog 1)
- NPPB (natriuretic peptide B)
- SPTLC3 (serine palmitoyltransferase long chain base subunit 3)
- HNRNPDL (heterogeneous nuclear ribonucleoprotein D like)
- APBB2 (amyloid beta precursor protein binding family B member 2)
- STS (steroid sulfatase)
- SUPT20H (SPT20 homolog, SAGA complex component)
- DBH (dopamine beta-hydroxylase)
- PDLIM5 (PDZ and LIM domain 5)
- CALML3 (calmodulin like 3)
- CLDN3 (claudin 3)
- KRTAP5-9 (keratin associated protein 5-9)
- CD6 (CD6 molecule)
- NRP1 (neuropilin 1)
- CEMP1 (cementum protein 1)
- ALDOB (aldolase, fructose-bisphosphate B)
- AAK1 (AP2 associated kinase 1)
- TRMT9B (tRNA methyltransferase 9B (putative))
- GPM6B (glycoprotein M6B)
- GEM (GTP binding protein overexpressed in skeletal muscle)
- SCN2B (sodium voltage-gated channel beta subunit 2)
- RPS6 (ribosomal protein S6)
- SULT1C2 (sulfotransferase family 1C member 2)
- TMEM212 (transmembrane protein 212)
- GNAT1 (G protein subunit alpha transducin 1)
- ADGRB1 (adhesion G protein-coupled receptor B1)
- AFDN (afadin, adherens junction formation factor)
- MIR622 (microRNA 622)
- PTGER3 (prostaglandin E receptor 3)
- CACNB4 (calcium voltage-gated channel auxiliary subunit beta 4)
- CYP4F8 (cytochrome P450 family 4 subfamily F member 8)
- ZNF81 (zinc finger protein 81)
- ALDH6A1 (aldehyde dehydrogenase 6 family member A1)
- ANGPT2 (angiopoietin 2)
- FGF6 (fibroblast growth factor 6)
- SFRP5 (secreted frizzled related protein 5)
- DLGAP1 (DLG associated protein 1)
- KCND3 (potassium voltage-gated channel subfamily D member 3)
- IL1RAPL2 (interleukin 1 receptor accessory protein like 2)
- TIGD6 (tigger transposable element derived 6)
- KLC2 (kinesin light chain 2)
- PDE4DIP (phosphodiesterase 4D interacting protein)
- MAPT (microtubule associated protein tau)
- GUCA2A (guanylate cyclase activator 2A)
- MRAS (muscle RAS oncogene homolog)
- PRDX2 (peroxiredoxin 2)
- RAB11B (RAB11B, member RAS oncogene family)
- NCOR2 (nuclear receptor corepressor 2)
- FGFR2 (fibroblast growth factor receptor 2)
- SLC9A2 (solute carrier family 9 member A2)
- PICALM (phosphatidylinositol binding clathrin assembly protein)
- CCDC198 (coiled-coil domain containing 198)
- EHMT1 (euchromatic histone lysine methyltransferase 1)
- CHRNA3 (cholinergic receptor nicotinic alpha 3 subunit)
- ZNF44 (zinc finger protein 44)
- LY6G6C (lymphocyte antigen 6 family member G6C)
- CEACAM6 (CEA cell adhesion molecule 6)
- IL1RN (interleukin 1 receptor antagonist)
- SPAG8 (sperm associated antigen 8)
- IGHA1 (immunoglobulin heavy constant alpha 1)
- TPD52L1 (TPD52 like 1)
- HOXC13 (homeobox C13)
- CST1 (cystatin SN)
- IFT54 (intraflagellar transport 54)
- TBKBP1 (TBK1 binding protein 1)
- KCNH6 (potassium voltage-gated channel subfamily H member 6)
- KLHL22 (kelch like family member 22)
- ZNF407 (zinc finger protein 407)
- PHYHIP (phytanoyl-CoA 2-hydroxylase interacting protein)
- HEYL (hes related family bHLH transcription factor with YRPW motif like)
- PIGO (phosphatidylinositol glycan anchor biosynthesis class O)
- CSHL1 (chorionic somatomammotropin hormone like 1)
- TSPYL5 (TSPY like 5)
- ERG28 (ergosterol biosynthesis 28 homolog)
- PPP1R2C (PPP1R2 family member C)
- COL1A1 (collagen type I alpha 1 chain)
- IL1R1 (interleukin 1 receptor type 1)

Decreased expression (99):
- JMJD4 (jumonji domain containing 4)
- UPB1 (beta-ureidopropionase 1)
- LTBP3 (latent transforming growth factor beta binding protein 3)
- MVP (major vault protein)
- EFNA4 (ephrin A4)
- GSTT1 (glutathione S-transferase theta 1)
- CEP295 (centrosomal protein 295)
- SERINC5 (serine incorporator 5)
- MOCS3 (molybdenum cofactor synthesis 3)
- PARP12 (poly(ADP-ribose) polymerase family member 12)
- STX1A (syntaxin 1A)
- ASAP1-IT1 (ASAP1 intronic transcript 1)
- FOXO4 (forkhead box O4)
- DNM3 (dynamin 3)
- APH1B (aph-1B gamma-secretase subunit)
- HSPA1L (heat shock protein family A (Hsp70) member 1 like)
- OR7E47P (olfactory receptor family 7 subfamily E member 47 pseudogene)
- CCDC85C (coiled-coil domain containing 85C)
- BGLAP (bone gamma-carboxyglutamate protein)
- BMP15 (bone morphogenetic protein 15)
- C8orf44 (chromosome 8 putative open reading frame 44)
- DNAL4 (dynein axonemal light chain 4)
- ARMCX4 (armadillo repeat containing X-linked 4)
- ELOA2 (elongin A2)
- HOXC8 (homeobox C8)
- FKBP9 (FKBP prolyl isomerase 9)
- OLAH (oleoyl-ACP hydrolase)
- HAAO (3-hydroxyanthranilate 3,4-dioxygenase)
- PCDHGB5 (protocadherin gamma subfamily B, 5)
- GAS2 (growth arrest specific 2)
- KIAA0753 (KIAA0753)
- PIN1 (peptidylprolyl cis/trans isomerase, NIMA-interacting 1)
- ARG1 (arginase 1)
- RAB3IL1 (RAB3A interacting protein like 1)
- ENTPD7 (ectonucleoside triphosphate diphosphohydrolase 7)
- SMARCD3 (SWI/SNF related BAF chromatin remodeling complex subunit D3)
- CHMP6 (charged multivesicular body protein 6)
- PPP4R3B (protein phosphatase 4 regulatory subunit 3B)
- INF2 (inverted formin 2)
- NOL10 (nucleolar protein 10)
- STARD3 (StAR related lipid transfer domain containing 3)
- ALKBH4 (alkB homolog 4, lysine demethylase)
- CEP97 (centrosomal protein 97)
- MFSD11 (major facilitator superfamily domain containing 11)
- NNAT (neuronatin)
- SLC12A5 (solute carrier family 12 member 5)
- ISOC1 (isochorismatase domain containing 1)
- CLIP2 (CAP-Gly domain containing linker protein 2)
- SPATA2L (spermatogenesis associated 2 like)
- FAM131A (family with sequence similarity 131 member A)
- MAB21L1 (mab-21 like 1)
- ZC3H3 (zinc finger CCCH-type containing 3)
- IDI2-AS1 (IDI2 antisense RNA 1)
- ACTR8 (actin related protein 8)
- PIK3R2 (phosphoinositide-3-kinase regulatory subunit 2)
- MYOZ3 (myozenin 3)
- ZNF492 (zinc finger protein 492)
- SNAPC2 (small nuclear RNA activating complex polypeptide 2)
- CDA (cytidine deaminase)
- RRAGB (Ras related GTP binding B)
- GPRIN2 (G protein regulated inducer of neurite outgrowth 2)
- NR1H3 (nuclear receptor subfamily 1 group H member 3)
- PADI2 (peptidyl arginine deiminase 2)
- SPR (sepiapterin reductase)
- NIPAL2 (NIPA like domain containing 2)
- PYCR3 (pyrroline-5-carboxylate reductase 3)
- NUDT18 (nudix hydrolase 18)
- SIRAL2 (SIR2 antiphage like 2)
- CRELD1 (CRELD disulfide isomerase 1)
- F13A1 (coagulation factor XIII A chain)
- TBL1Y (transducin beta like 1 Y-linked)
- INCENP (inner centromere protein)
- ZNF225 (zinc finger protein 225)
- USP6NL (USP6 N-terminal like)
- SALL2 (spalt like transcription factor 2)
- GK3 (glycerol kinase 3)
- PREX2 (phosphatidylinositol-3,4,5-trisphosphate dependent Rac exchange factor 2)
- PRKCZ (protein kinase C zeta)
- UAP1L1 (UDP-N-acetylglucosamine pyrophosphorylase 1 like 1)
- ZNF778 (zinc finger protein 778)
- DYNC2H1 (dynein cytoplasmic 2 heavy chain 1)
- SLC20A2 (solute carrier family 20 member 2)
- PIAS3 (protein inhibitor of activated STAT 3)
- SGMS1 (sphingomyelin synthase 1)
- PDE6H (phosphodiesterase 6H)
- PLTP (phospholipid transfer protein)
- STAG3L4 (STAG3 cohesin complex component like 4 (pseudogene))
- PLEKHF1 (pleckstrin homology and FYVE domain containing 1)
- FZD6 (frizzled class receptor 6)
- TMEM209 (transmembrane protein 209)
- PRR7 (proline rich 7, synaptic)
- LZTS3 (leucine zipper tumor suppressor family member 3)
- MICOS10P1 (MICOS10 pseudogene 1)
- SLC12A9 (solute carrier family 12 member 9)
- FBXW4P1 (F-box and WD repeat domain containing 4 pseudogene 1)
- ICAM4 (intercellular adhesion molecule 4 (Landsteiner-Wiener blood group))
- ASPSCR1 (ASPSCR1 tether for SLC2A4, UBX domain containing)
- TM7SF3 (transmembrane 7 superfamily member 3)
- AGPAT3 (1-acylglycerol-3-phosphate O-acyltransferase 3)

Gene set: iopromide-2739
